Gene list: PF 04447943
Species: Homo sapiens
Database: Enrichr library Proteomics Drug Atlas 2023
Set type: proteins whose abundance changes after treatment with a compound
Resource: https://www.nature.com/articles/s41587-022-01539-0

Up-regulated or higher (147):
ABCC9, ACD, ADIPOR1, ANKRD46, ARHGAP42, ARL16, ASB8, AURKAIP1, AZIN1, BCL2L12, BOD1, BORA, BRF2, CCDC34, CCDC85B, CGNL1, CHN1, CKS2, CNTLN, COA5, COL17A1, COPZ1, COX10, CR2, CRADD,
CRIM1, CRYBG2, CST6, DCLRE1A, DDX11, DEDD, DESI1, DHRS3, DMAC2L, DNAJC6, EEF1A1, EHF, ENTPD4, ERICH1, FASTK, FAU, FBRSL1, FGF2, FGGY, FRMD6, FSIP2, FUNDC1, FUT1, G2E3, GATC,
GATD1, GLB1L2, GPATCH4, GPRC5B, HAUS7, HECW1, HIPK1, HIVEP1, HNRNPA1, HOXA9, HSPA2, IQCJ-SCHIP1, IRAK2, IRX4, KDELR3, KMT2E, LOC400499, LRRC58, LSM11, LYST, MAPDA, MCRIP2, MED19, MED8, METTL22,
MRPL34, MRPL35, MYC, NADK, NEBL, NEU3, NKAPD1, NOP16, NRM, NSUN3, ONECUT2, PDE3B, PDE9A, PEX5, PIAS2, PITX2, POLR2I, POLR2L, PRKCQ, PTPRU, RABGGTB, RAD52, RAD9A, RFWD3, RGL2,
RIPK4, RLIM, RNF181, RNF4, RNF6, RPS4Y1, RTF2, SCNM1, SDHAF3, SELENOI, SLC10A4, SLC2A13, SLC7A2, SLF1, SLX4, SNTA1, SNX19, SP100, SPATA33, TADA2A, TATDN2, TCOF1, TET2, TIMM23, TMCO4,
TMEM131L, TOMM22, TOX2, TRIM35, TSLIG1, UPRT, USP43, VPS37B, WASHC3, YAP1, ZBED4, ZBTB45, ZC3HAV1, ZGRF1, ZMYND19, ZNF174, ZNF267, ZNF304, ZNF608, ZNF655, ZNF729, ZNF749

Down-regulated or lower (141):
ARHGEF28, ZNF888, ADCY9, GEMIN8, FBXW9, ZNF654, ARL4A, ANKRD16, MCFD2, PBLD, ZNF532, ZNF524, IGFBP2, RNFT2, ARPP19, PPM1L, ATE1, OLFM2, ZNF490, CCDC97, CCDC102A, PLD1, TAF1D, KLF4, KIF26A,
CDON, TANC2, HHEX, CEP70, HDAC8, HGFAC, SEZ6L2, RAB33B, FKBP1A, LMOD1, C1QTNF3, FBXL15, ALDH3B1, USP53, TLL2, TUFT1, MYORG, FBF1, SLC30A6, SHANK2, TMCC1, SUCLG2, RPP25, CCDC57, OTX1,
TMEM222, ZNF814, ICAM5, CLASP1, MAPK7, TMEM40, SASH1, SCNN1A, NOL3, PLEKHA3, MBP, SPTBN5, ZKSCAN8, FTL, ZSWIM7, FBXO31, PROSER1, KLHL23, PDE5A, BLOC1S6, R3HDM2, HSH2D, RBL2, SDHAF4, CMTM4,
USP46, SARDH, ATP6V0A1, METTL25, MAX, ARHGAP22, LETMD1, PLEKHN1, B4GALT3, ZNF440, CSNK1G2, TFPT, VIM, MFSD6, IMMT, LRFN3, PON3, GTF2A1, FHIT, SAXO6, QTGAL, TFPI, FIZ1, AMPD1, PCGF3,
ROR1, ZBTB4, ITGB8, KLF3, KIAA1191, RNASEL, WWC3, CDKN1B, EPHX4, PIP, NRP1, MARK4, CES2, TACSTD2, CD82, GPATCH3, MED4, SLC1A1, TMEM260, ATF6B, PCSK6, BMP1, SLC41A3, PLCL2, KCNAB2,
TMOD1, CDC42EP2, DPP8, TSPAN3, CFAP410, SLC44A2, SEPTIN7, MLX, EVA1C, EIF3C, ACTBL2, ZNF721, PLEKHH2, NDEL1, KSR1, BLOC1S2
